Gene set: Nimesulide
Species: Homo sapiens
Database: Enrichr library LINCS L1000 Chem Pert Consensus Sigs
Set type: genes differentially expressed after treatment with a drug or compound
Resource: https://maayanlab.cloud/sigcom-lincs/#/Download

Up-regulated or higher (243):
ANKMY2, IGLL1, ID1, MAF, CAV1, CD40, ISG15, BMP2, PMP22, IFRD2, IDE, REG1A, CRYM, HSPA8, LGR4, MYO1B, PDGFC, GCG, KAT2B, ZWINT, DES, PLOD2, IFIT1, IMPA2, CDC42EP3,
ANGPT2, S100A2, SPART, SPINK1, ACTG2, CBX3, LGALS2, CDC45, DNM1L, MMP9, BSG, SVIL, STOM, CASP1, PRIM1, MYBL1, CSGALNACT1, TGFBI, SOWAHC, HMGB3, GRB7, MINPP1, SAR1A, PIEZO1, KCNJ15,
SPOP, CYB5A, MAOA, LPAR6, RNASE1, GLUD2, PTTG1, PROCR, PCLAF, HDHD5, AXL, CENPM, KIF20A, CLEC10A, SLC25A14, ZNF652, GJA1, ZEB1, CHMP6, KANK1, CCNF, PPP1R3C, RHOBTB3, MRPS16, FGFR3,
PCK1, TPSAB1, PAK1, RNF128, UBE2C, ATXN10, TSPAN5, CCND2, MCM7, TLR3, SST, SRC, SLC37A4, IDO1, SMTN, TFEC, SORBS2, INTS1, QPCT, ENPP2, RBFOX1, TACC3, GAPDH, MOCOS, EPHB6,
TMEM123, PRC1, DIPK1A, HSPA2, RAPGEF4, SNAP25, CITED2, CXCL9, AGTR1, IPCEF1, CCNE2, STK26, PTPRF, COLEC12, ELP1, MID1, GLUD1, APOBEC3B, GPNMB, RPS4Y1, CYBRD1, YAP1, PDZK1, AGRN, GSDMB,
HPGD, ENTR1, EIF4G1, CDC20, ACTC1, MRPS2, ASPH, RORA, RNF167, LCE2B, STK10, OIP5, CDC42, PDZK1IP1, CYTL1, CXCL11, HSPA4, PKD2, CKS2, CARD10, EPHB2, REG3A, MICALL1, ABCC4, FZD2,
AKR1C3, KCNJ16, MET, SNRPG, BIRC3, COL4A2, RGCC, GALNT12, GBP1, ADAMDEC1, EXT1, CTNND1, PLN, NXN, CPE, NR3C1, RACGAP1, PLA2G4A, SEMA3F, THAP11, MAP7, TPM2, PLXNA2, HHEX, FAM13A,
KIF4A, CAV2, MGAT4A, NT5E, RCAN2, PMM1, PTPRM, SLC6A8, TNFRSF14, CPA3, DEFA6, CASP2, GOLM1, UGT2A3, CKB, ENPEP, CENPX, PXDC1, MCM5, ANXA4, EGLN3, PON3, CA2, LSM5, TYMS,
PSMB9, CXCL10, RANBP1, POLE, HIC2, MAP3K5, STUB1, ZNF395, MMP12, ADAT1, NUSAP1, MDFIC, MCM2, CHN1, ZNF124, ARNT2, KCNAB1, SLC3A1, PON2, GNG11, PPP3CB, RPL10, KIAA0930, PLK2, SLC4A4,
TENT5A, ELF4, GATM, TSPAN12, EPHA4, CLDN1, GRIA2, MALL, P4HA1, ANPEP, CNN3, CTSZ, PCNA, CHGA, HNRNPL, TRIP6, FEN1, P3H2

Down-regulated or lower (242):
CARMIL1, ARMCX3, HTR2B, CDH2, SLPI, SCGB2A2, PPBP, CEBPB, ESR1, TCN1, MREG, NR2F2, FGA, BEX4, PPIG, GALNT6, NPIPA1, TM9SF3, IL27RA, JAM2, USP7, TLR4, SRPX2, TFAP2C, AOC1,
SLIT1, MXRA7, RRAS, CYB5R2, TREM1, GABPB1, GPM6B, GREB1, IGFBP2, CDKN1A, METTL22, GNAS, COX7A1, GSPT2, S100A11, JMJD6, ARMCX2, DDIT3, TPST1, CANT1, NAP1L3, MAOB, RGS10, GEM, SERPINA5,
TMEM100, HMGCS1, DAAM1, ANO1, BPIFA1, PRKCQ, ANXA5, JAKMIP2, SOBP, CLU, ASPN, LGALS3BP, CFP, ASCL1, IRS2, FGG, SCG5, ZMAT3, COPS8, ELOVL2, GULP1, CD55, GAP43, COL14A1, F13A1,
DHCR7, EPCAM, UCHL1, CHI3L2, TF, ATF3, CD9, TSPAN8, RAB29, PELI2, MOXD1, KRT14, CRISPLD2, ASAP2, CHL1, MCOLN1, OPN3, ABAT, MYB, FADS2, BEX1, RGS4, ABI2, KRT15, SERPINB5,
GAB2, LY86, DOK5, TRPS1, MUC16, ATG3, FEZ1, CX3CR1, DSP, SOX9, VDAC1, BCL3, RNASET2, SPAG16, STAR, PLAUR, LPIN1, TUBB2B, CYBA, SCG2, PEG3, CXCL8, BAX, PDIA3, CDH11,
SERPINA1, ABHD4, NDFIP1, MUC5B, ACAT2, CFDP1, CHRNA3, JAM3, CLIC5, TMEM39A, NEBL, SLC5A6, UQCRH, MT1X, PECR, PRNP, LRRC32, PALLD, CEACAM5, OSBPL8, GAS7, GABRP, FABP7, SGCE, COLEC11,
PNMA8A, RUNX1, NUDT11, SERPING1, CYB5R1, KLK11, RNF144A, ARMCX6, FBLN5, SLC1A4, VCAN, SCRG1, TMEM176A, RELB, ST6GALNAC5, PKP1, ITGBL1, OXTR, SFRP4, NRCAM, STRA6, CDO1, HSP90B1, IGFBP1, ADGRG2,
G0S2, MYLK, SPRR1B, TMEM176B, SYT11, ARHGEF40, C5AR1, CTBS, BCL2A1, PEPD, VTCN1, PRKAR2B, SYNGR2, HOMER1, EGR2, ITGB1BP1, BGN, CLEC11A, ZYX, CLDN3, THBS2, NAMPT, IGFBP5, PLTP, MYH10,
PTHLH, ST6GALNAC2, HTRA1, RBP1, CSTB, PROM1, BHLHE41, C7, ABHD6, MSLN, SPINK2, CALCA, MMP19, DIRAS3, DLK1, GFPT2, RARRES2, IKZF1, TIMM9, DNAJC10, MAP9, ZNF185, CPVL, DPYSL2, ASXL2,
PHLDA1, KRCC1, KLK10, TFF1, BARD1, PADI2, SQLE, PTX3, WASHC4, TUBA1A, IGFBP4, ANK2, STK39, ID4, RASSF2, ISCU, PI3
